Organism: Homo sapiens
Source: CM4AI KOLF21J CRISPRi Gene Perturbation Atlas, Harmonizome

Up-regulated genes (239):
RIPK4, PRR4, HLA-DMB, ANKRD62, FCER2, SYTL5, SH2D4B, DCAF6, RTP1, GHRH, CD300E, HSD17B13, ICAM5, ITIH4, SPINK1, ERFE, GRAPL, FHL3, HMX1, MYBPC3, THEMIS, ATP2B3, NPIPB9, ENTPD2, CFAP141,
ACR, KCNA2, ACSL5, TTC39B, EZHIP, PHF24, TSPAN32, LMOD2, R3HDML, PRTN3, MYH13, TMEM200B, GLT6D1, IGFL3, CNR1, CACNG2, TMEM121, NUTM2D, ALDH3B2, PRRT4, CRB1, B4GALNT3, VN1R2, PPME1, MAML2,
VWC2L, GIPC3, CPA2, CYP4Z1, RIC8A, XK, STARD6, BTBD18, FPR2, PGBD5, FAM180B, MCOLN1, SPACA9, HSPB9, PLN, CCDC9B, S100A14, ZNF703, CFHR1, ARHGEF33, SMIM17, PTGES2, IL12A, ADCY4, VPS37A,
MORC4, LORICRIN, C1QTNF1, ZNRF2, PDCD1LG2, C2CD4D, LUC7L2, CHRNA6, SOST, MS4A13, PCDHB15, NRDE2, DMTN, CYP4A22, PHYKPL, DSG3, STK35, DPEP2, PIK3R4, ARHGDIB, AQP4, ANXA10, GALNT9, NOTO, RNF182,
DDTL, C10orf95, DRD2, CRIM1, DCTN1, KISS1, KIF19, C11orf42, CTXN2, MLC1, SLC18A1, NTN5, OR2F1, ASB5, SDS, BMP8B, FEZ1, CD19, APBA1, GLUD2, PNOC, SPATA46, CDKN1C, AMPD1, EBF3,
ANPEP, SPATA31C2, FUT3, TMPRSS11D, CATSPERH, SAXO2, C22orf42, LURAP1L, HBG1, LY6K, VN1R1, MT1M, PARP6, TF, SLC6A12, DHX40, NIPA1, SULT1C4, TSPAN19, RNASE9, CASP4, TMSB10, GNRHR, PLD5, MFGE8,
HOPX, APOD, FAM216B, MAP3K14, EEA1, NXPE1, RASA4, GPR149, CYP27A1, TRMT6, POF1B, ROBO2, CPHXL2, DNASE1L2, TTLL2, SFTPD, AAGAB, WNT2, FSCN2, MAPK11, LOC124902436, NDUFB8, TIGD3, ATP1A4, VNN1,
LY6G5C, H2AC1, CYP26B1, ZNF396, GDNF, PARP15, TRPM8, PAPSS2, NNAT, ZMYND12, DLL4, LEP, PCDHGB4, ASCL2, MCHR1, TBC1D28, TMC2, LOC122539214, EQTN, SLC5A9, DNTT, DESI2, C14orf119, TLE7, CPLX4,
INHA, SETMAR, RGPD3, LRRC36, MYPOP, NOXA1, PAX4, C3orf85, MS4A3, CTSE, OR4D9, OSTN, TNFAIP3, AKR1B10, CD248, PDE6A, ZKSCAN1, PCDHA3, TMC8, NAE1, KLRF1, GBX2, P2RY2, TLDC2, SLC2A2,
PGAM4, OR56B1, CYP27B1, GCSAM, SLC7A9, TUBGCP2, MYO5A, TACC3, EPPIN, RPGRIP1, MLANA, SLC45A2, AMHR2, GPR183

Silenced gene: H3-5
